# PPM1G

Organism: Homo sapiens
Source: CM4AI KOLF21J CRISPRi Gene Perturbation Atlas, Harmonizome

Up-regulated genes (229):
AADACL3, ABCG4, ABCG5, ABLIM3, ADM5, AHSG, AKR7L, AMER3, ANAPC16, ANPEP, ARHGAP20, ASIC2, ATCAY, ATP13A4, ATP2B2, ATP5MGL, B3GALT2, BLOC1S2, C11orf16, C1orf141, C1orf146, C22orf31, C2orf78, CA2, CAPS,
CARD9, CARNS1, CCDC38, CD177, CDH22, CEBPE, CFAP126, CLEC19A, CNDP1, CNKSR3, CNTNAP3C, COPRS, CRHR1, CRLF2, CSNK2A2IP, CTXN2, CXCR5, CYP26C1, DDN, DENND10, DHH, DLX3, DMTN, DNAH6, DOCK4,
DRC7, DRICH1, EFCC1, EIF2S3B, ENDOU, EPHB3, EPO, ERAS, ERVFRD-1, EXOC3L4, F2RL2, FAM107A, FAM219B, FAM9B, FBXL22, FGF21, FLACC1, FLI1, FLRT3, FMO3, G2E3, GBP6, GBX2, GGT5, GLUD2,
GNG11, GPAT2, GPR37L1, GPR85, GREB1L, GRM3, GSDMA, GSTT2B, H1-6, HCRT, HCRTR2, HLCS, HMGCLL1, HOXB3, HS3ST6, HSPB9, ICAM1, IER5L, IL12A, IL1RN, KCNK4, KCNN4, KISS1R, KLHDC1, KLRF1,
KNG1, KRT13, KRT17, LAMP3, LAPTM5, LHX2, LILRB4, LIX1, LMBRD1, LOC122539214, LRRC3, LRRC38, LRRC43, LRRC56, LRRC73, LRRK2, LYNX1, LYPD5, MAP1LC3C, MEIG1, METTL2B, MIEF1, MPL, MS4A12, MS4A13,
MUC22, MUSK, NACA2, NAT16, NEGR1, NLRP3, NOTCH2NLB, NPFF, NRG3, NTRK2, NWD2, NXPH4, NYAP2, NYX, OC90, OCM, OIT3, OLIG3, OR10AG1, OR1F1, OR2A14, OR2B6, ORM2, OTOS, PADI1,
PCDHA6, PCDHGA11, PDCL3, PDYN, PIGZ, PLCD4, PLIN1, PLOD3, PRSS38, PRTN3, PTCHD4, PTH1R, PTH2, RAET1G, RANBP3L, RAPGEFL1, RAPSN, RASGRP3, RBM4, RER1, RGL4, RGPD5, RIPPLY2, RPS27L, RTL9,
SCN10A, SERPINB2, SERPINB4, SERPIND1, SFTA2, SHBG, SHROOM1, SLC22A5, SLC30A7, SLC36A2, SLC6A18, SMIM41, SPO11, SRGAP3, SSH3, STKLD1, SULT2A1, SUN3, SYNGR1, TAT, TDRD6, TEKT2, TEKT5, TEX101, TFAP2A,
TFF3, THRSP, THTPA, TKTL1, TLR7, TMC3, TMEM179, TMEM273, TNFRSF10A, TOM1, TRHR, TRPA1, TTC16, TTC36, TTLL13, UBAC1, UBE2U, UNC93A, USP12, USP37, VWA3B, XKR5, YWHAQ, ZBTB26, ZC2HC1B,
ZIM3, ZNF132, ZNF529, ZNF747
